# heat-inactivated MTB H37Rv Macrophage 4hr GSE67427

Organism: Homo sapiens
Source: Enrichr library RNA-Seq Disease Gene and Drug Signatures from GEO
Set type: genes differentially expressed between conditions of a GEO RNA-seq study
Resource: http://www.ncbi.nlm.nih.gov/geo/

Up-regulated or higher (497):
ABCA1 ABI1 ABL2 ABTB2 AC013461 ACE ACSL5 ACTB ACTN1 ADA ADAM19 ADAM8 ADM ADORA2A AHR AK4 AKR1B1 AKR1C1 ALAS1 ALCAM AMPD3 ANKLE2 ANPEP ANTXR2 ANXA1
ANXA2 ANXA5 APLP2 APOL2 APOL3 APP AQP9 ARFGAP3 ARHGDIB ARID5A ARL4C ARL8B ASPH ATF3 ATF4 ATP13A3 ATP1A1 ATP1B3 B4GALT5 BAALC BASP1 BATF BCAT1 BCL2A1 BCL3
BHLHE40 BIRC3 BLVRA BTG1 BTG2 BZW1 C1QTNF1 C3AR1 CALM1 CALU CAPN2 CASP1 CASP4 CCL2 CCL20 CCL22 CCL3 CCL3L3 CCL4 CCL5 CCL7 CCL8 CCR1 CCR5 CD163
CD274 CD300E CD36 CD40 CD44 CD55 CD59 CD63 CD68 CD83 CDK4 CDK5RAP2 CDKN1A CEMIP2 CFLAR CHI3L1 CISH CKB CLEC4A CLIC4 COL5A3 CPEB2 CREG1 CSDE1 CSF1
CSF2 CSF3 CTSB CTSC CTSL CTSS CXCL1 CXCL2 CXCL3 CXCL5 CXCL8 CYB5R3 CYP1B1 CYP27B1 CYRIA DCUN1D3 DDIT4 DDX3Y DNAJB6 DNAJC3 DOT1L DPYSL3 DSE DTX4 DUSP1
DUSP2 DUSP5 EAF1 EBI3 ECM1 EEF1A1 EGR2 EHD1 EIF1 EIF1B EIF3CL EIF5 ELL2 EMILIN2 EML4 EMP1 ENO1 EOGT EREG ETF1 ETS1 ETS2 F3 FAM107B FBN2
FCER1G FCGR2A FGR FH FLVCR2 FNIP2 FOSL2 FSCN1 FSD1L FTL FUS G0S2 GADD45B GADD45G GATD3 GBP1 GBP2 GFPT2 GK GLIPR1 GLIPR2 GLUL GM2A GNG10 GNL2
GPR132 GPR137B GPR183 GRAMD1A GREM1 GRINA GTPBP4 H3-3A H3-3B HBEGF HIF1A HIVEP2 HK2 HLA-B HLA-C HLA-F HNRNPA2B1 HNRNPC HNRNPDL HNRNPK HNRNPL HS3ST3B1 HSD17B12 HSP90B1 HSPA6
HSPA9 ICAM1 IDO1 IER3 IGF2R IGSF8 IL10 IL10RA IL15 IL15RA IL1A IL1RN IL2RA IL4R IL6 IL7R INHBA INSIG1 IPO5 IRF1 IRF5 IRF8 ITGAM ITGAV ITGAX
ITGB8 ITPR3 IVNS1ABP JARID2 JSRP1 JUN JUNB KCNN4 KDM6B KLF6 KMO LCP2 LDHA LDLR LGALS3 LGALS3BP LGMN LIF LILRB1 LILRB2 LILRB3 LILRB4 LIMK2 LITAF LPCAT1
LPL LRP12 LRRC8C LSS LYZ MAFF MAP2K3 MAP3K8 MAP4K4 MAPKAPK2 MCL1 MCM5 MCM7 MCOLN2 ME2 MFSD2A MICALL1 MMP1 MMP19 MMP7 MPZL1 MRC1 MREG MS4A4A MSANTD3
MSN MT-ATP6 MT-CO2 MT-CYB MT-ND1 MT-ND2 MT-ND3 MT-ND4 MT-ND6 MT1E MT2A MTATP6P1 MTHFD2 MTND4P12 MTRNR2L1 MTRNR2L12 MTRNR2L8 MXD1 MYBL2 MYH9 MYO1G N4BP1 N4BP2L1 NAA50 NABP1
NAMPT NAMPTP1 NBN NCS1 NDP NDRG2 NECTIN2 NFKB2 NFKBIA NFKBIZ NIBAN1 NIPAL4 NLRP3 NPC1 NPM1 NRAS NRIP3 NRP1 NRP2 NUCLEOLIN NUDT4 NUS1 OGFRL1 OPTN OSBPL8
OSGIN2 OSM P2RX4 P2RX7 PALM2AKAP2 PARP12 PCGF5 PCK2 PCNA PDE4B PDGFB PDIA3 PDSS1 PFKFB3 PFKP PIK3CB PIM1 PIM3 PITPNB PKM PLA2G7 PLAU PLAUR PLBD1 PLD3
PLK3 PMP22 PNP PNRC1 PPARD PPIF PPP1R15A PPP1R15B PPT1 PRDM1 PROCR PSAP PSMA6 PSME2 PSTPIP2 PTEN PTGS2 PTP4A1 PTPN1 PTPN2 PTX3 PVR PWP2 PXN RALA
RALGDS RAN RAP1B RAP2C RASSF4 RBM17 RBMS1 RCAN1 RFTN1 RGPD6 RGS1 RGS16 RGS2 RHBDF2 RHOC RHOF RIPK2 RNASE1 RNF13 RP11-159J3 RP11-325O24 RP11-352E6 RPL9 RPS4Y1 RPS6KA3
RPS9 RRM2 RSRC2 RUNX1 S100A11 SAMSN1 SBNO2 SCARF1 SCG5 SDC2 SDC4 SEMA4D SEMA6B SERPINB1 SERPINB2 SERPINB9 SGK1 SGTB SH3BP5 SLAMF1 SLAMF7 SLC16A10 SLC16A6 SLC20A1 SLC2A3
SLC39A14 SLC41A2 SLC43A3 SLC7A11 SLCO4A1 SMIM3 SMOX SMS SNN SNX10 SNX9 SOCS3 SOD2 SPAG9 SPRED1 SRC SRGN SRP14 STAT4 STAT5A STK26 STOM TAGLN2 TAP1 TAP2
TARS1 TFRC THBD THBS1 TJP2 TM4SF1 TMEM123 TMEM63B TNF TNFAIP2 TNFAIP3 TNFAIP8 TNFRSF1B TNFRSF9 TNFSF9 TNIP1 TNIP3 TP53INP2 TPSAB1 TPSB2 TPSD1 TRAF1 TRIM25 TRIP10 TSC22D1
TSPAN33 TUBB TUBB6 TXN UBE2D1 UBE2D3 UBE2H UGCG UPP1 USP12 UXS1 VAC14 VIM VOPP1 WARS1 WDR1 WTAP YRDC YWHAE ZC3H12A ZFP36 ZNF267

Down-regulated or lower (497):
ABHD2, ABR, AC010970, ACP5, ACSL1, ACTG1, ACTR2, ADAMDEC1, ADAP1, ADAP2, ADCY7, AGAP3, AHNAK, AIF1, AL513122, ALDOA, ALOX5, ANKH, AP1B1, AP1S2, AP2M1, AP2S1, APOC1, APOE, ARAP1,
ARHGEF40, ARL6IP4, ARPC1B, ARPC3, ARPC4, ARPC5, ARRB2, ATF5, ATP5F1B, ATP5F1E, ATP6AP2, ATP6V0A1, ATP6V0B, ATP6V1A, BCAP31, BID, BRI3, BSG, BTF3, C1QA, C1QB, C1QC, C3, C5AR1, CALHM2,
CALR, CAMK1, CAPG, CAPZB, CARD9, CCDC88A, CD14, CD74, CD81, CD84, CD9, CEBPB, CFD, CFL1, CHD3, CHD4, CHST11, CKAP4, CLCN7, CLEC5A, CLIC1, CLTC, CMTM3, COLGALT1, COPE,
CORO1A, CORO1C, COTL1, COX4I1, COX6B1, CRIM1, CSF1R, CSK, CST3, CTSD, CTSH, CXCL16, CYB561A3, CYBA, CYBB, CYFIP1, CYP27A1, CYTIP, DAPK1, DBNL, DDB1, DDX17, DENND5A, DGKZ, DMXL2,
DNAJC5, DOCK10, DOK3, DPP7, DUSP6, DYNC1H1, DYNLL1, EEF1B2, EEF1D, EEF1G, EEF2, EFHD2, EHBP1L1, EIF3C, EIF4A1, EIF4G1, EIF4G2, ELOB, EMC10, ENG, EPHB2, F13A1, FAM20C, FCGR3A, FCGRT,
FERMT3, FKBP4, FKBP8, FLNA, FMNL1, FMNL3, FN1, FNDC3B, FOS, FPR3, FUCA1, FXYD5, G3BP1, GAA, GABARAP, GAL3ST4, GAPDH, GASK1B, GCH1, GCLC, GLG1, GNA12, GNAI2, GNS, GPNMB,
GPX1, GPX4, GRB2, GRK2, GRN, GSN, GSR, GSTP1, GTF2I, HCK, HCLS1, HDGF, HDLBP, HK3, HLA-A, HLA-DPA1, HLA-DPB1, HLA-DQA1, HLA-DQB1, HLA-DRA, HLA-DRB1, HLA-DRB5, HM13, HMOX1, HNMT,
HOMER3, HSP90AA1, HSPA8, HSPB1, HSPH1, HTRA1, ID2, IER5L, IFFO1, IFI30, IFIT3, IFNGR1, IFNGR2, IKBKE, IL17RA, IL4I1, IRAK1, ITGA5, ITGB2, ITGB5, KANK1, KCNAB2, KCTD12, KIAA0930, KIF1B,
KIFC3, LACC1, LAIR1, LAMP1, LAPTM5, LASP1, LGALS1, LGALS9, LHFPL2, LIMD2, LIMS1, LMNA, LRP1, LST1, LTA4H, LTBP2, LYN, M6PR, MACF1, MACROH2A1, MAFB, MAP1S, MAP7D1, MARCKS, MARCKSL1,
MARCO, MAZ, MBD4, MCM3AP, ME1, MFSD1, MITF, MLLT6, MMP14, MMP2, MMP9, MPEG1, MRC2, MS4A7, MSR1, MT-CO1, MT-CO3, MT1G, MT1H, MTND1P23, MX1, MYC, MYD88, MYDGF, MYL12B,
MYL6, MYO1F, MYO9B, MYOF, NACA, NAGK, NBPF19, NCF1, NCF1B, NCF1C, NCF2, NCF4, NCKAP1L, NCOA4, NDRG1, NDUFA13, NFE2L1, NFKBIE, NIBAN2, NISCH, NME2, NOP53, NOTCH2, NPC2, NPL,
NR1H3, NUMB, OAZ1, OLFML2B, OLR1, OSGIN1, P2RY11, PABPC1, PDCD6IP, PDE4DIP, PDLIM7, PDXK, PEA15, PEAK1, PFDN5, PFKL, PFN1, PGAM1, PGD, PI4K2A, PID1, PIK3AP1, PIK3R5, PLEC, PLEK,
PLEKHO1, PLEKHO2, PLTP, PLXNA1, PLXNB2, PLXNC1, PLXND1, POU2F2, PPIB, PPP1R12C, PPP1R14B, PPP1R9B, PRDX1, PRPF8, PTGS1, PTMA, PTPN6, PTPRJ, PTTG1IP, QSOX1, RAB5C, RAB5IF, RAB7B, RAC1, RACK1,
RAP2B, RAPGEF1, RASA4, RGL1, RGS10, RHOA, RNF130, RPL10, RPL11, RPL12, RPL13, RPL13A, RPL15, RPL17, RPL18, RPL19, RPL21, RPL23, RPL23A, RPL24, RPL26, RPL27A, RPL28, RPL29, RPL30,
RPL32, RPL34, RPL36A, RPL37A, RPL38, RPL39, RPL3P4, RPL4, RPL6, RPL7, RPL7A, RPL8, RPL9P8, RPLP0, RPLP1, RPLP2, RPS10, RPS11, RPS12, RPS13, RPS14, RPS15, RPS15A, RPS18, RPS19,
RPS2, RPS20, RPS23, RPS24, RPS26, RPS27, RPS28, RPS29, RPS3, RPS3A, RPS4X, RPS5, RPS6, RPS6KA1, RPS7, RPS8, RPSA, S100A4, S100A6, S100A8, S100A9, SASH3, SAT1, SCD, SDF4,
SEC22B, SEC61A1, SELENOP, SEMA4A, SERBP1, SERF2, SERPINA1, SGPL1, SGPP2, SH3BGRL3, SH3BP1, SH3BP2, SH3TC1, SIPA1, SIRPA, SLA, SLC11A1, SLC15A3, SLC16A1, SLC16A3, SLC25A3, SLC25A5, SLC25A6, SLC36A1, SLC37A2,
SLC39A13, SLC39A8, SLC3A2, SLC43A2, SLC4A2, SLC6A6, SNRNP70, SNX2, SON, SPARC, SPI1, SPP1, SPTAN1, SQOR, SQSTM1, SRRM2, SRXN1, SSH1, ST3GAL1, STAB1, STARD7, STEAP3, TALDO1, TAOK3, TBC1D9,
TBC1D9B, TCIRG1, TGFB1, TGFBI, TGFBR2, THEMIS2, TIMP1, TIMP2, TKT, TLN1, TLR2, TMBIM1, TMBIM6, TMEM119, TMEM176B, TMEM259, TMSB10, TMSB4X, TNC, TNS3, TOM1, TPD52L2, TPI1, TPM4, TRAF3,
TRIM28, TRIM47, TRPM2, TSPO, TTYH3, TUBA1C, TUBB4B, TWF2, TYMP, TYROBP, UBC, VAMP8, VASH1, VASP, VCP, WDR11, WDR81, WNK1, WNT5A, YWHAG, ZFP36L1, ZYX

Study: GSE67427
